Organism: Homo sapiens
Source: KEA3, L1000FWD kinase drug targets library
Content: genes that change under drugs that target the kinase (L1000)

Genes (446):
ABAT, ABCF1, ACSM3, ADAM10, ADAM19, ADGRG6, ADH1C, ADM, ADORA2B, ADRB2, AGRN, AIM2, AK1, AKAP12, AKAP13, AKR1C2, AKR1C4, ALDH1A3, ALDH3B1, ALDOB, AMACR, ANK2, ANK3, ANO1, ANXA4,
APOD, ARHGEF2, ARL4C, ARSL, ASCL1, ASNS, ASS1, ATMIN, ATP10A, ATP5IF1, B4GALT1, BAG5, BBX, BID, BTG1, C5, CALR, CAMK2N1, CAPRIN2, CAT, CBS, CCL21, CCND1, CCND2, CD163,
CD177, CD24, CD320, CD44, CD48, CD86, CD9, CDC25A, CDC42, CDH1, CDH11, CDKN1A, CDKN2A, CDKN2C, CEACAM5, CEACAM6, CEACAM7, CEBPG, CEMIP, CES1, CFB, CHN1, CHP1, CITED2, COBLL1,
COG7, COL4A1, COL4A2, COL4A6, COL8A1, COLGALT2, CORO1B, CP, CPA3, CPB1, CPNE3, CPS1, CPT1A, CRELD2, CRYAB, CTBP2, CXADR, CXCL14, CXCL6, CYP4B1, DACH1, DAG1, DAPK1, DEFB1, DHCR24,
DHRS2, DICER1, DIO2, DIPK1A, DKC1, DKK3, DLST, DLX2, DMBT1, DPEP1, DPP4, DSP, DUSP22, DUSP4, DUSP5, DUSP6, DUSP7, DYNLRB1, E2F2, EFNA1, EHF, EIF1, ELK3, ENAH, ENC1,
ENTPD1, EPHA2, EPHB2, EPHX1, EPHX2, EPRS1, ERBB2, ERH, ETV1, ETV5, F13A1, FABP4, FABP5, FABP7, FAM117A, FAR2, FAS, FASTKD5, FDFT1, FGA, FGB, FGFR1, FGG, FGL1, FGL2,
FKBP14, FKBP1B, FLRT3, FMO3, FN1, FNDC3B, FOSL1, FOXD1, FOXG1, FOXN3, FSTL1, FTH1, FUCA1, FXYD2, FXYD3, FZD7, G0S2, GABRP, GALNT6, GALT, GAS6, GAS7, GLIPR1, GLUL, GNPAT,
GPRC5A, GRB7, GRIA2, GRN, GSDMB, GSN, GSR, GSTK1, GSTT1, GSTZ1, GUCY1B1, GUSBP11, GYPC, HBEGF, HERC6, HHEX, HIGD2A, HK2, HMGA2, HMOX1, HOMER1, HOPX, HOXB7, HSD17B4, HSPA1A,
IER3, IER5, IFI16, IFI44L, IFIT1, IFITM1, IFITM2, IFITM3, IGF2BP3, IGFBP5, IGHM, IGL, IL13RA2, IL16, IRF4, IRX5, ISG15, ISG20, ITM2A, ITPR1, JADE2, JUN, KCNE4, KLK5, KRT14,
KRT17, KRT19, KRT5, KRT6B, LAP3, LAPTM4B, LCN2, LDHB, LGR4, LMO3, LPAR1, LRRC41, LTF, LYPLA1, MAD2L1, MAFF, MAGEA1, MAGEA12, MAGEA3, MAGEA6, MAGEB2, MAMLD1, MAN1C1, MAP1B, MAP4K4,
MAPKAPK3, MAST4, MBNL2, MDK, MKI67, MMP7, MNAT1, MPHOSPH8, MSX1, MT1X, MT2A, MTA1, MTCL1, MTF2, MTSS1, MTUS1, MUC1, MX1, MX2, MXRA5, MYL9, MYLK, MYO1B, MZB1, NACC2,
NAV3, NDRG3, NDUFAB1, NEAT1, NELL2, NFATC3, NGRN, NIBAN1, NMB, NPL, NPTX1, NR3C1, NRN1, NSG1, NUPR1, NXT1, OGT, ORM1, ORMDL2, P2RX5, PAK1, PALLD, PAPSS2, PBLD, PBX3,
PCK2, PCSK1, PDCD4, PDE2A, PDGFD, PDGFRB, PDIA3, PDLIM5, PDPN, PDZK1IP1, PFKFB3, PGAP3, PHKA1, PHLDA1, PHLDA2, PLEK2, PLPP3, PLS1, PMAIP1, PNO1, PON3, PRSS23, PSENEN, PTGER4, PTPRM,
PTPRN2, PXDN, PYCARD, QPRT, RAD51C, RANBP2, REPIN1, RETREG1, RFC3, RGL1, RIOX2, RPIA, RPL31, RPN2, RPS11, RPS6KA5, RRAS2, RRM2, S100A10, S100A14, SACS, SARAF, SCARB1, SCYL3, SDC2,
SEMA3A, SERPINE2, SERTAD2, SFN, SFRP1, SGCB, SGMS1, SH3BGRL3, SLC12A2, SLC16A1, SLC1A1, SLC1A3, SLC25A36, SLC2A3, SLC38A4, SLC43A3, SLC4A4, SLC7A11, SLIRP, SOX4, SPARCL1, SPDEF, SPOCK1, SPRR3, SPRY1,
SPRY2, SPRY4, SRC, SRPX, ST3GAL5, STATH, STC1, STK17A, STX1A, SUB1, SUCLG2, SULF1, SYBU, SYNE1, SYNM, TACSTD2, TAF10, TAF9, TALDO1, TAX1BP3, TCF4, TCTA, TFF3, TGFBI, THBS1,
THSD7A, TIMM9, TM9SF3, TMEM135, TMEM158, TMSB15A, TNC, TNFAIP2, TNFAIP6, TOM1L1, TOX3, TP53I3, TPP1, TPST2, TRIM29, TRMT2B, TSPAN31, TSPAN5, TSPAN7, TSPO, TSPYL5, TTC39A, TUBA1A, TUSC3, UBA7,
UBR4, UGCG, UGDH, UGT2A3, UGT2B15, UGT2B4, UQCRB, USP18, VAMP8, VEGFA, VTCN1, WEE1, WFDC1, WFS1, XBP1, XPO7, ZBTB10, ZFP36L1, ZHX2, ZIC1, ZMIZ1

Set: EGFR.FLT1.FLT4.KDR CPC002 HCC515 24H:BRD-K41337261-003-01-0:10
